CPC012 A375 6H-15-delta prostaglandin j2-10.0
Homo sapiens, Enrichr library LINCS L1000 Chem Pert

Set type: genes differentially expressed after treatment with a drug or compound
Resource: https://clue.io/

Up-regulated or higher (9):
DTL, TRPM3, ABCA1, PTK2B, IL16, DICER1, SYNGR3, ALDOB, ABAT

Down-regulated or lower (7):
ACOX1 AGK AKR1C1 ATXN2L KIAA0509 KLK13 RADX
